Gene list: CPC006 HCT116 6H-vx-680-10.0
Species: Homo sapiens
Database: Enrichr library LINCS L1000 Chem Pert
Set type: genes differentially expressed after treatment with a drug or compound
Resource: https://clue.io/

Up-regulated or higher (84):
- ZNF329 (zinc finger protein 329)
- ABI2 (abl interactor 2)
- TFDP1 (transcription factor Dp-1)
- CEP72 (centrosomal protein 72)
- IL22RA1 (interleukin 22 receptor subunit alpha 1)
- ASCL1 (achaete-scute family bHLH transcription factor 1)
- GPLD1 (glycosylphosphatidylinositol specific phospholipase D1)
- IGF1R (insulin like growth factor 1 receptor)
- ST8SIA3 (ST8 alpha-N-acetyl-neuraminide alpha-2,8-sialyltransferase 3)
- CEP104 (centrosomal protein 104)
- CACYBP (calcyclin binding protein)
- CD40 (CD40 molecule)
- KNG1 (kininogen 1)
- GFAP (glial fibrillary acidic protein)
- HK2 (hexokinase 2)
- ITPR1 (inositol 1,4,5-trisphosphate receptor type 1)
- CA14 (carbonic anhydrase 14)
- ADGRG1 (adhesion G protein-coupled receptor G1)
- KCNMA1 (potassium calcium-activated channel subfamily M alpha 1)
- MAP7D1 (MAP7 domain containing 1)
- ANKRD27 (ankyrin repeat domain 27)
- TP53 (tumor protein p53)
- PPIG (peptidylprolyl isomerase G)
- PRAMEF11 (PRAME family member 11)
- CHRDL1 (chordin like 1)
- OXCT1 (3-oxoacid CoA-transferase 1)
- IER3IP1 (immediate early response 3 interacting protein 1)
- KAT8 (lysine acetyltransferase 8)
- C2CD5 (C2 calcium dependent domain containing 5)
- ZXDB (zinc finger X-linked duplicated B)
- GJB3 (gap junction protein beta 3)
- AAGAB (alpha and gamma adaptin binding protein)
- CLU (clusterin)
- ZXDC (ZXD family zinc finger C)
- EMX1 (empty spiracles homeobox 1)
- RAB5A (RAB5A, member RAS oncogene family)
- PTPN21 (protein tyrosine phosphatase non-receptor type 21)
- CAPN9 (calpain 9)
- BUB1 (BUB1 mitotic checkpoint serine/threonine kinase)
- CBFA2T2 (CBFA2/RUNX1 partner transcriptional co-repressor 2)
- LPCAT4 (lysophosphatidylcholine acyltransferase 4)
- SHTN1 (shootin 1)
- CLTA (clathrin light chain A)
- CACNA1D (calcium voltage-gated channel subunit alpha1 D)
- ETV2 (ETS variant transcription factor 2)
- PIK3R3 (phosphoinositide-3-kinase regulatory subunit 3)
- ZNF407 (zinc finger protein 407)
- GPRASP3 (G protein-coupled receptor associated sorting protein family member 3)
- DSG2 (desmoglein 2)
- CAMK2B (calcium/calmodulin dependent protein kinase II beta)
- ATP9A (ATPase phospholipid transporting 9A)
- KLHL27 (kelch like family member 27)
- ABR (ABR activator of RhoGEF and GTPase)
- GNG5 (G protein subunit gamma 5)
- ZWINT (ZW10 interacting kinetochore protein)
- CHD8 (chromodomain helicase DNA binding protein 8)
- CLCN7 (Cl-/H+ antiporter 7)
- ERBB3 (erb-b2 receptor tyrosine kinase 3)
- TM4SF1 (transmembrane 4 L six family member 1)
- ZWILCH (zwilch kinetochore protein)
- CWC25 (CWC25 spliceosome associated protein)
- ATP6V0A1 (ATPase H+ transporting V0 subunit a1)
- JUN (Jun proto-oncogene, AP-1 transcription factor subunit)
- CIZ1 (CDKN1A interacting zinc finger protein 1)
- NAXD (NAD(P)HX dehydratase)
- CRB1 (crumbs cell polarity complex component 1)
- NPRL3 (NPR3 like, GATOR1 complex subunit)
- IPPK (inositol-pentakisphosphate 2-kinase)
- HEY1 (hes related family bHLH transcription factor with YRPW motif 1)
- CBLL1 (Cbl proto-oncogene like 1)
- MIA2 (MIA SH3 domain ER export factor 2)
- PIGF (phosphatidylinositol glycan anchor biosynthesis class F)
- STX1A (syntaxin 1A)
- PRAMEF12 (PRAME family member 12)
- PKP3 (plakophilin 3)
- ARID4B (AT-rich interaction domain 4B)
- LAMP2 (lysosome associated membrane protein 2)
- HBS1L (HBS1 like translational GTPase)
- BATF (basic leucine zipper ATF-like transcription factor)
- CDC14B (cell division cycle 14B)
- HTT (huntingtin)
- NOTCH1 (notch receptor 1)
- IFT81 (intraflagellar transport 81)
- MVB12B (multivesicular body subunit 12B)

Down-regulated or lower (95):
- ABCA4 (ATP binding cassette subfamily A member 4)
- ABHD2 (abhydrolase domain containing 2, acylglycerol lipase)
- ACSBG1 (acyl-CoA synthetase bubblegum family member 1)
- ACTL7A (actin like 7A)
- ADRB3 (adrenoceptor beta 3)
- AIP (AHR interacting HSP90 co-chaperone)
- ALX3 (ALX homeobox 3)
- AMD1 (adenosylmethionine decarboxylase 1)
- ANKEF1 (ankyrin repeat and EF-hand domain containing 1)
- AP1M2 (adaptor related protein complex 1 subunit mu 2)
- APEH (acylaminoacyl-peptide hydrolase)
- APOF (apolipoprotein F)
- ARHGEF2 (Rho/Rac guanine nucleotide exchange factor 2)
- ARPC2 (actin related protein 2/3 complex subunit 2)
- ATG9A (autophagy related 9A)
- ATP2C1 (ATPase secretory pathway Ca2+ transporting 1)
- BAHCC1 (BAH domain and coiled-coil containing 1)
- BBIP1 (BBSome interacting protein 1)
- BGN (biglycan)
- BHLHE40 (basic helix-loop-helix family member e40)
- BTBD3 (BTB domain containing 3)
- BTC (betacellulin)
- BZW1 (basic leucine zipper and W2 domains 1)
- CACNA1I (calcium voltage-gated channel subunit alpha1 I)
- CAPG (capping actin protein, gelsolin like)
- CARMIL1 (capping protein regulator and myosin 1 linker 1)
- CAV2 (caveolin 2)
- CCDC81 (coiled-coil domain containing 81)
- CCDC85B (coiled-coil domain containing 85B)
- CCR9 (C-C motif chemokine receptor 9)
- CDC14B (cell division cycle 14B)
- CENPS (centromere protein S)
- CEP83 (centrosomal protein 83)
- CHMP6 (charged multivesicular body protein 6)
- CHST3 (carbohydrate sulfotransferase 3)
- CLPTM1 (CLPTM1 regulator of GABA type A receptor forward trafficking)
- CNTRL (centriolin)
- COBLL1 (cordon-bleu WH2 repeat protein like 1)
- DAP (death associated protein)
- DDX6 (DEAD-box helicase 6)
- DICER1 (dicer 1, ribonuclease III)
- DIPK2B (divergent protein kinase domain 2B)
- DOC2B (double C2 domain beta)
- DPF2 (double PHD fingers 2)
- DPP6 (dipeptidyl peptidase like 6)
- DTNB (dystrobrevin beta)
- DVL2 (dishevelled segment polarity protein 2)
- EED (embryonic ectoderm development)
- EIF2B3 (eukaryotic translation initiation factor 2B subunit gamma)
- ELOVL1 (ELOVL fatty acid elongase 1)
- ENDOU (endonuclease, poly(U) specific)
- ENPP1 (ectonucleotide pyrophosphatase/phosphodiesterase 1)
- ESS2 (ess-2 spliceosome associated protein)
- FAM149B1 (family with sequence similarity 149 member B1)
- FAM153A (family with sequence similarity 153 member A)
- FBLN5 (fibulin 5)
- FTCD (formimidoyltransferase cyclodeaminase)
- GABRE (gamma-aminobutyric acid type A receptor subunit epsilon)
- GGTLC2 (gamma-glutamyltransferase light chain 2)
- GP2 (glycoprotein 2)
- H4C4 (H4 clustered histone 4)
- HEMK1 (HemK methyltransferase 1, mitochondrial release factors N(5)-glutamine)
- HLA-DMA (major histocompatibility complex, class II, DM alpha)
- HNRNPH2 (heterogeneous nuclear ribonucleoprotein H2)
- IGFBP1 (insulin like growth factor binding protein 1)
- IGFBP2 (insulin like growth factor binding protein 2)
- IGFBP3 (insulin like growth factor binding protein 3)
- LINC00652 (long independently transcribed non-coding RNA 652)
- LINC01565 (long independently transcribed non-coding RNA 1565)
- MRPL19 (mitochondrial ribosomal protein L19)
- NPEPL1 (aminopeptidase like 1)
- PDIA6 (protein disulfide isomerase family A member 6)
- PPP2R5D (protein phosphatase 2 regulatory subunit B'delta)
- PTPRC (protein tyrosine phosphatase receptor type C)
- REEP4 (receptor accessory protein 4)
- RFX5 (regulatory factor X5)
- RIGI (RNA sensor RIG-I)
- RPA1 (replication protein A1)
- RUVBL1 (RuvB like AAA ATPase 1)
- RXYLT1 (ribitol xylosyltransferase 1)
- SH3BP5 (SH3 domain binding protein 5)
- SINHCAF (SIN3-HDAC complex associated factor)
- SKIC2 (SKI2 subunit of superkiller complex)
- SMNDC1 (survival motor neuron domain containing 1)
- SOX11 (SRY-box transcription factor 11)
- SPEN (spen family transcriptional repressor)
- TNIP1 (TNFAIP3 interacting protein 1)
- URI1 (URI1 prefoldin like chaperone)
- VCAN (versican)
- ZNF839 (zinc finger protein 839)
- ZNF93 (zinc finger protein 93)
- ZPBP (zona pellucida binding protein)
- ZRSR2 (zinc finger CCCH-type, RNA binding motif and serine/arginine rich 2)
- ZSCAN12 (zinc finger and SCAN domain containing 12)
- ZYX (zyxin)
